Set: K562 OFLOXACIN 10UM 24H
Species: Homo sapiens
Database: Enrichr library Sciplex Drug Perturbation Signatures 2025
Set type: genes differentially expressed after treatment with a drug or compound
Resource: https://jaspar.elixir.no/

Up-regulated or higher (499):
NSD3, HPCAL1, PRKRIP1, MPP2, TIMELESS, PEAK1, GMEB1, ASXL1, AGAP1, CDC73, EHBP1L1, VCL, ARHGAP5, PRAME, EIF2AK1, UBE2E1, TMEM131L, NETO2, ADAM10, PPP6R3, PABPC1, WT1, MBOAT7, RAB10, TGFB1,
SELENOT, SLCO2B1, KCNK1, FNDC3B, SPPL2A, RAPGEF1, UBN2, ADAMTS6, ZFAND3, DENND5A, PARD3, KLHL13, IPO9, TAOK3, YWHAE, STING1, MYO1E, PPIG, PHC3, RPS6KC1, ARL15, TRPV2, SAE1, TET3, ZFC3H1,
YARS1, CAVIN1, COA7, MAVS, ZEB2, USP12, USP49, DHX57, NKTR, MIER1, PAN3, CEP295, COX5A, CD81, SENP1, PDSS2, QKI, ZNHIT1, PPM1H, ZNF638, ZNF586, IGF2BP3, RAB3GAP2, CLNS1A, VTI1A,
HP1BP3, TMEM165, POGZ, HADHA, AHI1, TRIM33, WWOX, MYH9, R3HDM2, SNX5, GARRE1, SMAP2, UBR3, CELF1, PLEKHA5, ZNF623, NFATC3, OTUD5, MICU1, RNF10, ARHGEF2, SFMBT2, WDR70, NMT1, SLC20A2,
WDR33, MBTPS1, PI4KA, WAPL, DCAF7, PRKAR2A, POLA2, CEP250, GAPVD1, KCTD7, STX8, RNF111, CD58, PCSK6, FCF1, PEX14, ACBD3, LIMD1, FAM222B, TP53BP1, PPM1E, PRDM4, EML2, ESRRB, OXNAD1,
FLNC, CFLAR, ETFA, SP3, LNX1, GMPS, LYN, AMBRA1, FANCI, PCGF6, ZNF846, EXOSC10, SMG9, C2CD2, CERT1, UBE2D2, MCM3AP, UBE2L3, OLA1, ASCC3, RAP1A, QRICH1, IP6K2, HMOX2, FAM135A,
CBL, SPATS2, POM121, ELAPOR2, SLC39A11, RPS8, SINHCAF, USO1, GRID1, GLG1, EFTUD2, PTPN7, ZNF566, ANKRD23, RESF1, DLG1, ARFGEF1, TAC4, UQCR11, BAG2, ADGRB3, TLK1, MTG2, COMMD1, EMSY,
PRKCB, LIN54, CLIP2, PDE7A, DDX10, IP6K1, FAM13A, CS, CREB3L2, RBM19, RAD23B, ABCC4, RPN2, XPR1, ZRANB2, PHF21A, UBA52, CPM, URB1, GANAB, MAP4, NPEPPS, RAD51C, KLHL20, CSTPP1,
RABGAP1, MTDH, UBE2G1, CFH, SORCS1, PRP4K, NPLOC4, ATAD5, MAP2K5, TTBK2, WDR20, GNGT1, RAB3GAP1, PHIP, ATL2, ARHGAP18, LOC112694756, PKN2, NEDD4, ARID3A, KSR1, NEK1, PPARGC1B, MBNL2, AVL9,
ROBO2, ACTN4, TPST2, RFX2, HMGA1, KMT2A, RORA, MYO19, PRDM2, CDK6, CD2AP, FAF1, SLTM, ZNF562, TASOR2, MYO9A, NACC2, USP32, PLEKHA8, ZCCHC7, PRRC2B, CCDC88A, RBMX, PPHLN1, DIP2B,
PICALM, SKA2, CRADD, HNRNPF, KIF1B, KRT18, APOBEC3C, KEL, RRP36, BCR, PRKACB, SMURF2, SGMS1, ATG5, ZNF280D, KLHL22, RAB11FIP3, CCNY, RRP1B, TYW1B, NPRL3, PTK2B, GMPR, MARK2, ITGA5,
COPZ1, WAC, PSME3IP1, GIGYF2, CDK8, SMARCC1, SKI, SNRPA, CFAP161, NR3C1, ETV1, RAP1B, MCPH1, SPRED2, NF1, FBXL5, PSMA5, TMEM131, SRRM1, SIK3, ATP6V0A1, RLF, RINT1, CEP152, GOLPH3,
GDI2, NFATC2, MAPKAPK2, YLPM1, AIG1, CNST, ARID4B, ABL1, LARP4, LUC7L, DYNC1LI1, USP48, MEF2C, ATM, PPP1R12B, DDX6, HS3ST3A1, CMBL, TMEM87B, MTCL2, IMMP2L, INTS2, ZNF124, VAC14, TNPO3,
CEP95, STK40, KIFAP3, ARFGAP3, DCUN1D4, DNAJC1, PIP4K2A, ARHGAP15, SLC39A14, TNRC6A, CCT2, NBEAL1, HIVEP1, ZFYVE28, FASTKD1, ZNF804B, UGGT2, CAMKMT, DYRK1A, DOCK9, PROC, RPS11, PARP4, ANXA1, ATP1B3,
ITCH, GABRG3, USP34, SASH1, CLPTM1, MITF, MXI1, TXNDC12, SLC7A6, VIM, GNAI2, MAN1A1, NFAT5, SPATS2L, PAXIP1, PPFIA1, PCYOX1, LRRC61, CHFR, SLC9A2, GLS2, NCAPG, TMC6, RAB1A, EIF3K,
CTBP2, RERE, UBAP2, GPATCH8, RPS6KA3, NR6A1, OPA3, RCC1, RAB40C, TAF15, PCDH9, UBAC1, KANSL1, MRPL20, MFN1, SEC11A, GTF2I, KIAA1958, ANK1, SERINC5, SAMD8, SPPL3, KCMF1, FCHO1, LPCAT3,
CHPT1, ZNF644, GTF2F2, XRRA1, BIRC6, GON4L, TTF1, RPS25, FBXO34, LLGL2, SFT2D2, FAM193A, PIAS1, DROSHA, KANSL2, SEPTIN6, CMC4, MDM4, ACADVL, DIAPH1, ACVR1, SENP6, MMUT, PMEPA1, TNRC6B,
MBNL1, LMBR1L, IGF2R, ARID2, ATP11B, NEBL, TRPC1, STON2, ITGAV, TMED9, LARP4B, DOCK2, SIPA1L3, FBXL3, DNPEP, SPATC1L, KIAA1328, ARID5B, RPL36A, PRKCA, NCKAP1L, UBA6, TM9SF3, KLHL8, INVS,
RPL14, UBR2, OXCT1, ASXL2, MED13, FYCO1, SOX6, LRPPRC, MACF1, ZC3HAV1, RICTOR, JAK1, LCORL, HS2ST1, TMEM117, HOMER1, NOL9, ERO1B, SRMS, CCT5, CHD4, INPP5F, CDK5RAP2, CSPP1, DBF4B,
HDDC2, CCDC91, MGST3, RPL37A, SLC6A4, SMIM44, CUX1, SLC17A5, MZF1, DNM2, STRN, E2F3, SPC25, NIPAL3, CPEB4, UBE2R2, PLIN3, RACGAP1, NRDC, FANCA, SETD1A, FBXO11, NIPBL, SPTA1

Down-regulated or lower (500):
DENND4A, HNRNPU, ST3GAL2, CRPPA, SLC25A37, DDX17, PAICS, MOB1B, IREB2, KCTD11, MIDEAS, RPL35, SUSD1, STAT5A, LAMP2, MPZL1, MED13L, UBE3A, OSBPL8, TPM3, BOD1L1, FBXL13, CYTH3, PPP1R9B, VWA8,
GTF2E2, SATB2, COPA, MTPN, IGSF1, SELENOF, MYO1D, VIRMA, PRPF8, RPS18, GTF3C2, C2CD5, SCARB1, NCAM2, TTC7B, EEA1, PTK2, PUM1, NIPA1, RBM41, GGT7, GNPDA1, VPS54, SON, MCU,
RTN4, ACSM3, TIMP1, UCK2, KAZN, RHBDD1, ATF5, ESCO1, CHCHD2, TET1, KLHL24, TRAPPC9, RPL29, EPRS1, ASH1L, TOM1L1, RABEPK, RNF216, RHCE, KIF20B, RPS6, ZCCHC8, PACSIN2, SLC6A8, DNAH14,
RPS16, BLTP2, CDKAL1, ABL2, IARS1, ST3GAL3, DCTN4, RPTOR, CCDC57, RPS12, ZSWIM6, SREBF2, GAB2, SAMSN1, SMCHD1, PTH2R, GOLGA3, RSBN1L, MYADM, PHF3, SLC1A5, ADCY7, PPM1F, TOR1AIP2, RPL28,
RPSA, GFOD1, TIMM23, UBE2G2, VPS72, DDX50, NOL4L, GAB3, NFE2L2, DLGAP5, HMBOX1, PNISR, PPP3CA, JUP, YES1, APTX, NUP210, DPM1, RUBCN, TTC17, NFIA, MUSK, ACBD6, GOLGA2, BCLAF3,
MACC1, HSPA5, ST8SIA6, NPM1, DYNC1H1, POLA1, AP2B1, NSMCE2, SLC38A1, UBE3D, TUBB, SOX5, KHDRBS1, STK24, RPS5, NCOA1, RTN3, NCOA3, BBX, RPS2, RBM6, CAB39, CCNL2, SMARCA2, NUP214,
SOS1, AFF4, ROCK1, MTR, AKAP9, IMMT, TNFAIP8, CENPF, JMJD1C, CR1L, KLHDC10, MSI2, SLC37A3, BCAP29, PHB2, TNIK, PRR11, YY1, CNOT10, MRPS18B, UBE2Z, MAP7, ENPP3, NSMAF, HERC1,
CERS6, SBNO1, ARHGAP21, MKI67, NUP205, PTOV1, RHOT1, RNF157, UPF2, PPP4R3A, GSK3B, SET, IBTK, FARS2, TRIP12, COMMD10, SCAI, SCFD2, PHF19, POLH, NALF1, PKP4, PLCL1, RPL19, EEF1D,
NIBAN1, KHSRP, HNRNPC, RPLP2, CEP85L, DSTYK, RBBP4, SUCLG1, LDAH, PTDSS2, BMP2K, HNRNPD, PREPL, ATP5F1C, CIAO2A, MTHFD1L, PRPF40A, SLC25A33, PGK1, TSLIG1, RPL34, ANP32B, TUBB4B, ATP2C1, SCD,
MKLN1, NR2C1, MTFR1, TMEM181, WDFY2, GDA, ABCC1, CMSS1, GLMN, RBM15, ROCK2, SPIDR, YWHAQ, BCAT1, SERBP1, TENM1, ZNF721, CCAR1, ATP2B1, RBBP8, HSPA9, FUT8, MAP4K4, INSIG1, HNRNPR,
BRCA2, PSMD2, CDK12, VPS13D, SPG11, RCSD1, ZNF175, GABPB2, EVL, CDC27, EIF2S2, MCM8, CNTRL, UBR4, TPR, DIXDC1, TANK, ATF7IP2, THADA, TMEM161A, HIP1, RNASE3, MAML2, TRPM7, PPP1CA,
GBE1, ARHGAP11B, HSPA8, REV3L, SMYD3, KDM2B, SUZ12, KHDC1, BAZ2B, ADGRV1, NIN, SLC25A12, CADM2, SESN2, PIF1, NUP43, PPP2R2A, LDLR, HM13, BCAS3, PPA2, PTRH2, WDR12, GFPT1, DBT,
PJA2, RBBP6, MAP1B, UBE3C, POLR1A, ACACA, RCC1L, CEP83, PIK3CB, TRIM56, TRAPPC12, DSG2, RHBDD2, TBPL1, FAM168A, SYNGR2, ZC3H4, MDH2, KIDINS220, WTAP, NUP98, HSP90B1, TMEM127, MAP3K20, ALDH1A2,
DDX46, MTIF2, KLHL23, ACYP2, CANX, MDN1, TET2, KDM5A, PTGES3, SND1, TOP2A, KPNA6, PDE3B, KYAT1, MBOAT2, KTN1, LPIN2, AKAP11, FDPS, GSTCD, DEK, NBAS, EXT1, HSP90AB1, PSME4,
RFWD3, CAPZA2, SMC5, DHX36, SRSF4, NMU, PHB1, CENPE, BAZ2A, CEP44, SFSWAP, BAZ1A, TRIM24, ECPAS, TTF2, AQR, BMPR2, SIK2, VPS13C, G3BP1, SLC30A5, ACTR3C, GAPDH, PARN, ELOF1,
MPHOSPH9, HEATR1, MAPK8, DNAJC8, MRPL42, UROD, COA1, FBXW11, LRP12, CYB5R4, MCM9, RPLP0, ATP2A3, CBR4, ENOSF1, PALS2, WARS1, NDUFS4, ZFR, EXT2, AP2M1, WASF2, MLXIP, ALG13, EIF4G3,
CPED1, MSMO1, BRAF, UGCG, MED12, PTBP2, NSD2, CATSPER2, GNA12, YME1L1, MGAT5, CUL3, NEMP1, FDFT1, PIK3CG, ENO1, DHX15, RPL22, RMND1, EXOC4, SEPTIN11, PTPN11, ATP5F1B, YEATS2, HBG2,
PPIB, AAK1, LARS1, PRNP, FKBP8, SLC2A3, XRCC2, KIF5B, CALN1, REST, XRCC4, TGOLN2, ATAD3A, IPO7, MACROD1, SQLE, KIAA1586, NCOA2, RPL12, MARCHF3, VMP1, EPB41, IQGAP1, SETX, TLN1,
STXBP5, SLC25A21, PHTF2, RPL27A, GART, SUCLG2, SAMD4A, TXNIP, RPS9, TAF1, MKNK2, PPP2R5A, MAPRE2, COLGALT2, CBFA2T2, CLTC, SBF2, CSNK2A2, SCFD1, FHIT, KDM4B, NLRP1, HSPG2, SNAP29, ZC3H3,
TRIM38, GPCPD1, AFDN, ZNF318, PARK7, RELN, STIM1, P4HB, ASPM, CSE1L, ZMYND8, SF3A3, VTA1, SRRM2, PRKDC, STAG2, TFR2, DCAF16, KMT2C, LIN28B, HMGCR, ZBTB20, RALGAPA1, PPP6R2, PWP1
